LJP005 MCF10A 24H-geldanamycin-0.04
Homo sapiens, Enrichr library LINCS L1000 Chem Pert

Set type: genes differentially expressed after treatment with a drug or compound
Resource: https://clue.io/

Up-regulated or higher (179):
LTBP3, SEMA3B, COL21A1, APOD, TRAK1, FXR1, PERP, NCOA2, GPRC5B, UCP2, CCNG1, DHRS3, HBP1, GPX4, PROS1, UBR5, PLCB1, SYNPO, MAGED2, TMT1A, COL1A2, ACSF2, GATA3, CLEC3B, STAB1,
DSP, HOXA5, ZSCAN18, TUSC3, PBXIP1, PBX1, TLE2, C1orf54, HEY1, SLC2A3, PSAP, ERBB2, PRAF2, NUPR1, CTSK, KRT19, CFD, ACKR3, P4HTM, EFNA1, TRIM22, CDC50B, GBP2, SORBS1, SEMA3C,
H2AC6, DKK3, KLHL24, PLPP3, TFPI, TSC22D3, IFI27, ARL6IP5, SELENOP, SERPINF1, FCGBP, RPS27L, RARRES1, CCN5, GPNMB, GOLGB1, GABARAP, IRF9, CCNG2, CCPG1, PTN, ABHD4, IFI6, VAV3, GRN,
CA12, CGA, IGFBP3, QPRT, HLA-E, LRRC1, SULT1A1, PDGFD, NPEPL1, IGFBP5, MGP, COL3A1, FBLN2, SH3BGRL, NAV2, ZNF91, LAMB2, SYNM, TNXB, MXRA5, TSKU, PDCD4, ORAI3, GPX3, YPEL5,
DCN, RASGRP1, SPINT1, DAG1, HLA-DPA1, SLC67A1, TNS1, CBLB, ARHGEF3, ZBTB10, WDR45, CTSA, A2M, SULF1, GLUL, HSPB8, PBLD, BTG2, SKAP2, ATF3, DNASE2, EPAS1, TPP1, CDKN1A, NR3C1,
PNRC1, STC1, MAF, PIK3IP1, DDR1, PRSS23, CXCL14, PIK3R3, PRUNE2, NISCH, ATP9A, LXN, FZD6, SYNE2, LUM, ACTA2, CALCOCO1, TOB1, KIF2C, GPC3, OAS1, CRYAB, DNAJB6, GABARAPL1, ST6GALNAC2,
CYFIP2, LTBP1, SAT1, SLC5A3, AQP1, HOOK2, WDTC1, VWA5A, HPGD, RGS5, ENTPD1, RETREG1, PDLIM1, XIST, FABP4, GSN, CEBPA, DNAJB2, S100A4, CCL5, IFITM1, SLC26A3, SULT1A2, VWF, FBLN1,
SLC7A7, CFB, FOXO4, CLU

Down-regulated or lower (119):
- ABCE1 (ATP binding cassette subfamily E member 1)
- ADRB2 (adrenoceptor beta 2)
- ALDH1A3 (aldehyde dehydrogenase 1 family member A3)
- ANXA3 (annexin A3)
- BOP1 (BOP1 ribosomal biogenesis factor)
- BYSL (bystin like)
- CALD1 (caldesmon 1)
- CCN1 (cellular communication network factor 1)
- CCNA2 (cyclin A2)
- CCND1 (cyclin D1)
- CD24 (CD24 molecule)
- CDC25A (cell division cycle 25A)
- CDC6 (cell division cycle 6)
- CDCA4 (cell division cycle associated 4)
- CDK4 (cyclin dependent kinase 4)
- CTPS1 (CTP synthase 1)
- DDX21 (DExD-box helicase 21)
- DKC1 (dyskerin pseudouridine synthase 1)
- DKK1 (dickkopf Wnt signaling pathway inhibitor 1)
- DNAJC9 (DnaJ heat shock protein family (Hsp40) member C9)
- DPH2 (diphthamide biosynthesis 2)
- DTL (denticleless E3 ubiquitin protein ligase adapter)
- DUSP4 (dual specificity phosphatase 4)
- DUSP6 (dual specificity phosphatase 6)
- EGR3 (early growth response 3)
- EIF4EBP1 (eukaryotic translation initiation factor 4E binding protein 1)
- EMG1 (EMG1 N1-specific pseudouridine methyltransferase)
- EMP1 (epithelial membrane protein 1)
- EREG (epiregulin)
- EZH2 (enhancer of zeste 2 polycomb repressive complex 2 subunit)
- F3 (coagulation factor III, tissue factor)
- FAM216A (family with sequence similarity 216 member A)
- FEN1 (flap structure-specific endonuclease 1)
- FGFBP1 (fibroblast growth factor binding protein 1)
- FOSL1 (FOS like 1, AP-1 transcription factor subunit)
- FTSJ1 (FtsJ RNA 2'-O-methyltransferase 1)
- GART (phosphoribosylglycinamide formyltransferase, phosphoribosylglycinamide synthetase, phosphoribosylaminoimidazole synthetase)
- GINS2 (GINS complex subunit 2)
- HBEGF (heparin binding EGF like growth factor)
- HMGA2 (high mobility group AT-hook 2)
- ID1 (inhibitor of DNA binding 1)
- IER3 (immediate early response 3)
- INHBA (inhibin subunit beta A)
- LBR (lamin B receptor)
- LRRC59 (leucine rich repeat containing 59)
- LTF (lactotransferrin)
- MAK16 (MAK16 homolog)
- MALL (mal, T cell differentiation protein like)
- MAMLD1 (mastermind like domain containing 1)
- MCM10 (minichromosome maintenance 10 replication initiation factor)
- MCM3 (minichromosome maintenance complex component 3)
- MCM4 (minichromosome maintenance complex component 4)
- MCM6 (minichromosome maintenance complex component 6)
- MMP7 (matrix metallopeptidase 7)
- MRTO4 (MRT4 homolog, ribosome maturation factor)
- MYBL2 (MYB proto-oncogene like 2)
- NAV3 (neuron navigator 3)
- NDC1 (NDC1 transmembrane nucleoporin)
- NME1 (NME/NM23 nucleoside diphosphate kinase 1)
- NOC3L (NOC3 like DNA replication regulator)
- NOLC1 (nucleolar and coiled-body phosphoprotein 1)
- NOP16 (NOP16 nucleolar protein)
- NOP2 (NOP2 nucleolar protein)
- NOP56 (NOP56 ribonucleoprotein)
- NPM3 (nucleophosmin/nucleoplasmin 3)
- NXT1 (nuclear transport factor 2 like export factor 1)
- ODC1 (ornithine decarboxylase 1)
- PAICS (phosphoribosylaminoimidazole carboxylase and phosphoribosylaminoimidazolesuccinocarboxamide synthase)
- PAK1IP1 (PAK1 interacting protein 1)
- PARP2 (poly(ADP-ribose) polymerase 2)
- PCSK1 (proprotein convertase subtilisin/kexin type 1)
- PDSS1 (decaprenyl diphosphate synthase subunit 1)
- PFAS (phosphoribosylformylglycinamidine synthase)
- PHB1 (prohibitin 1)
- PHLDA1 (pleckstrin homology like domain family A member 1)
- PHLDA2 (pleckstrin homology like domain family A member 2)
- PLAUR (plasminogen activator, urokinase receptor)
- PNP (purine nucleoside phosphorylase)
- POLE2 (DNA polymerase epsilon 2, accessory subunit)
- POLR1G (RNA polymerase I subunit G)
- POLR3G (RNA polymerase III subunit G)
- PPAT (phosphoribosyl pyrophosphate amidotransferase)
- PRPF4 (pre-mRNA splicing tri-snRNP complex factor PRPF4)
- PRPS1 (phosphoribosyl pyrophosphate synthetase 1)
- PRSS2 (serine protease 2)
- PRSS3 (serine protease 3)
- PSME3 (proteasome activator subunit 3)
- PSMG1 (proteasome assembly chaperone 1)
- PSPH (phosphoserine phosphatase)
- PUS7 (pseudouridine synthase 7)
- RANBP1 (RAN binding protein 1)
- RFC3 (replication factor C subunit 3)
- RRM2 (ribonucleotide reductase regulatory subunit M2)
- RRS1 (regulator of ribosome synthesis 1)
- RXYLT1 (ribitol xylosyltransferase 1)
- SACS (sacsin molecular chaperone)
- SDC1 (syndecan 1)
- SEH1L (SEH1 like nucleoporin)
- SERPINE1 (serpin family E member 1)
- SERPINE2 (serpin family E member 2)
- SIGMAR1 (sigma receptor chaperone 1)
- SNAI2 (snail family transcriptional repressor 2)
- SRM (spermidine synthase)
- SRSF7 (serine and arginine rich splicing factor 7)
- STEAP1 (STEAP family member 1)
- THBS1 (thrombospondin 1)
- TIPARP (TCDD inducible poly(ADP-ribose) polymerase)
- TIPIN (TIMELESS interacting protein)
- TMEM158 (transmembrane protein 158)
- TMEM97 (transmembrane protein 97)
- TNC (tenascin C)
- TNFRSF12A (TNF receptor superfamily member 12A)
- UAP1 (UDP-N-acetylglucosamine pyrophosphorylase 1)
- USP1 (ubiquitin specific peptidase 1)
- VRK1 (VRK serine/threonine kinase 1)
- VSNL1 (visinin like 1)
- WDR43 (WD repeat domain 43)
- WNT5A (Wnt family member 5A)
- ZWINT (ZW10 interacting kinetochore protein)
